MERTK knockdown 96h HEPG2
Homo sapiens, Enrichr library L1000 Kinase and GPCR Perturbations

Set type: genes differentially expressed after knockdown, knockout, mutation or overexpression of the named gene
Resource: https://clue.io/

Up-regulated or higher (300):
ACOX1, ADNP, ADPRM, AFG2B, AIFM1, ANKFY1, ANKRA2, APC, APOE, APOLD1, AQR, ARHGAP44, ARHGEF15, ARID3A, ASGR2, ASIC2, ATP1B2, ATP1B4, ATP2A1, ATPAF2, ATXN7L3B, BIN2, BMP8B, C2CD3, CA3,
CACNA1G, CACNB1, CADM1, CATSPERG, CD14, CDHR5, CELA2A, CELA3B, CEP290, CETN1, CHM, CHN2, CHRM4, CKM, CLDN5, CLEC4E, CLXN, CNN1, CNNM4, CPT2, CRACDL, CRHR1, CRNKL1, CSF2RB, CTRL,
CYP2J2, CYP4F11, DCAF7, DGKI, DLK2, DNAI1, DPF1, DRICH1, EFHD2, EFR3B, EGR1, EIF3M, ELK4, EMSY, ESPL1, FABP6, FADS1, FAM234B, FARS2, FBXW11, FCAR, FFAR3, FGF7, FH, FKRP,
FLT4, FOXE1, FOXJ2, GATC, GCK, GDPD5, GINS4, GJA5, GOLGA6A, GORASP2, GPR50, GPR88, GRIK1, GSTA3, GSTM4, GYG2, HDGFL3, HFE, HP1BP3, HRH2, HRH3, HTR4, IDS, IFIH1, IGF2R,
IL10, IL15RA, INPP4A, INS, IQCE, IRF2BP1, ITPKA, KANSL2, KCNIP1, KCNN3, KCTD20, KHDRBS3, KISS1, KLHL12, KLHL28, KPNA1, KRT19P2, KRT32, LDB3, LHX2, LIMS3, LINS1, LLPH, LMTK2, LOC100130331,
LOC100130741, LOC100131825, LOC100506571, LRP12, LRRN2, LSAMP, LSR, MAN2A1, MAOB, MAPK10, MC3R, MCAT, MCPH1, MIP, MLF2, MMP28, MOXD1, MS4A5, MSH3, MT3, MT4, MTMR3, MYCT1, MYH2, MYH7,
MYOM2, MYOZ3, NAA11, NCAN, NDUFB7, NEB, NEURL1, NEUROG1, NEUROG2, NFRKB, NLGN1, NLRP2, NMRK1, NOP16, NUDT2, NXN, ONECUT1, OR1G1, OR2J3, OR2S2, OXT, P2RX2, PACC1, PACS1, PADI2,
PADI4, PAK1, PAX1, PAX3, PCDHB1, PCDHB8, PDE4A, PDLIM3, PEX12, PHC1, PI4KB, PKLR, PLA2G5, PLCB1, PLEKHA2, PLXNA1, PNLIPRP1, POLR3C, PPP2R2D, PPP4R2, PPP4R4, PRKAB2, PRKG2, PRPH2, PSG2,
PTPN11, PTPRJ, PUS3, PVT1, PWP2, R3HCC1L, RAD51D, RASSF2, RBBP9, RBM4, RBM48, RC3H2, REG1CP, RIMS2, RLBP1, RNF14, RPE, RUNX1, S1PR5, SAMD4B, SAP130, SARDH, SCAMP5, SCAP, SCYL2,
SEC14L5, SEL1L, SEMA3E, SH2B3, SH3PXD2A, SIGLEC1, SIPA1L1, SLC11A1, SLC38A10, SLC66A3, SLC8B1, SLC9A6, SMAD4, SMUG1, SNRK, SNX29, SPTBN5, SRF, STRN4, TACR2, TAS2R13, TASL, TBC1D22B, TEKT2, TGS1,
TIAM2, TLK2, TLR2, TLR5, TMEM143, TMEM255A, TMEM74B, TMPRSS15, TPPP, TRBV10-2, TREH, TRHR, TRIM26, TSHZ2, TSPYL5, TTC22, TTLL5, TUBA8, TUBGCP4, TULP3, UBA5, UBE2O, UBE3A, UBXN7, UCKL1,
ULK4, URB1, USP36, UTP25, VPS39, WARS2, WIZ, WNT3, XCR1, XPNPEP3, XRCC4, YIPF5, YTHDF1, YWHAH-AS1, ZFR2, ZNF24, ZNF280B, ZNF354A, ZNF365, ZNF528, ZNF580, ZNF79, ZSCAN2, ZSCAN32, ZSWIM1

Down-regulated or lower (300):
CHCHD3, POLR2F, GSC2, ASIC4, NIN, HMGB3P1, SLC25A10, PAQR5, PSMA2, LPA, FRS3, PPIH, DBNDD1, TPI1, STUB1, RAP1GAP2, GALNT14, ZGPAT, CD58, CT55, PPP3CB, SF3B2, AZGP1P1, TEDAR, PITPNM1,
ASIC3, CYLC2, SPINK5, H4C13, IVL, PAGR1, PHF7, CELSR3, LSM3, BRF1, DHX15, HOXB3, RANBP10, IRF8, KCNJ12, GPR135, APOBEC1, GTF2A2, LSM7, ADAM2, NOL3, CDC42, RHCG, ZBTB7C, PFN1,
OR1A1, ABCC3, PMS2P5, CEP170B, NUDT7, BTG4, PPP1R12A, SULT4A1, UQCRH, PAXBP1, CCND3, DHX58, DCAKD, TGFBI, PDSS2, SF3B1, INSL4, PKMYT1, TUFM, NUDC, SLC30A9, CCDC134, UBQLN3, ENTPD4, MATK,
UBAP2, CHAF1B, MPL, RAB2A, LYZL6, ZBP1, PPP3CA, TRAPPC8, SCAF11, PSMB1, EPHB3, TRIOBP, SCNN1B, PGP, ABCA6, LOC79999, IFT140, DARS2, F10, HBQ1, EPHA1, GYPB, TRPV1, DDX5, BAZ2A,
GLMN, FAM186A, GALT, RAB3B, ABCC4, NRDE2, PRPS1L1, ITGA10, RBM19, TUB, CHST8, XAB2, ZCWPW1, SH2B1, GMEB1, HOXD9, TUBB, HGFAC, CRYBG2, ALAS2, AKAP4, ACOT9, TOE1, UBE2I, ZNF207,
ZNF750, NAB1, PAK2, RBM25, SAMD14, THSD7A, WDCP, EPS8L2, NOC4L, PRRC1, SNRPC, IL36G, PIWIL1, FUT5, SRSF11, AGER, CENPT, YY1, TOMM70, PDE1A, ANKS1A, SNRPB2, DUSP6, NFIX, SLC18A2,
SLC6A20, CMC2, HOXB6, TRAV8-3, C1orf50, PAX5, WDR44, DDT, HYDIN, SPSB1, GRN, SMAD9, SYT13, HNRNPH3, NCBP2, VASP, FUT8, KCND3, MCTS1, PPBP, SMARCD1, HNF1A, SFI1, SNCG, POU2F1,
SOCS3, ATR, EPPK1, ARMC8, GCAT, ACAD10, C3orf18, C13ORF41, FAAP100, FGF23, IL36RN, DR1, SPON2, SMAD2, GDF15, STAMBPL1, LINC03124, MYCNOS, KHDRBS1, AKR1A1, GNAS, SERPINB6, ARFGAP1, BECN1, IK,
RBP3, OR10H1, PFDN6, EPHA2, KDELR3, ILKAP, PRKRIP1, SUN2, SPHK1, RCAN3, GLP2R, SSH3, MYCN, NDUFA9, ANKRD7, LRRC75B, LINC02249, HIP1R, NHEJ1, PSME3, APOL2, GRK6, FASTK, HK2, PHLPP2,
OTUD4, SHCBP1L, USH1C, MEPE, MAPK8IP3, SCN1B, TMPRSS4, KCNQ1DN, AKAP8, PFKFB4, PFAS, GRINA, SNTB2, MAZ, NME1, EEF1AKMT2, MICU2, IGKC, KRT8P12, SLC7A5, MRPS14, RAB4B, MYO7B, MEAK7, HCRT,
MYT1, OGG1, PDZD7, CNN2, GSG1, MAGEA5P, SLURP1, USPL1, SKIC2, KCTD7, TM2D1, CBFB, MRPL57, NTRK3, ETHE1, GYPA, CCR10, TTLL3, SLC9A5, TRPC1, ACBD3, PIP5K1B, TCHH, SLC26A3, HSD17B11,
BLVRA, NR2F6, EXOC6B, CTNNA1, DDX4, SLC16A8, CIC, SSBP1, ZBTB14, KRT18, TBC1D5, LRP2, CEP250, KYAT3, ATXN7L1, EMC3, PRMT2, BTN1A1, MIS18A, CD5L, PRRX2, NDUFAF5, CEBPZ, SLC39A1, ACTN4
